BRD-K17259076
Homo sapiens, Harmonizome dataset LINCS L1000 CMAP Chemical Perturbation Consensus Signatures

Set type: small molecule perturbation
Association: gene-small molecule associations by differential expression of gene following small molecule perturbation
Measurement: gene expression by L1000 assay

Increased expression (176):
IFIT5, MAP3K20, TAS2R4, LMOD1, CNN1, RB1, ACTG2, PLN, MRPL57, CDK6, STXBP2, RPH3A, ATP8B4, ARHGDIB, HES2, TCP10L, CD86, DDX47, MDM4, TAAR3P, ABCB7, SLC1A2, PIP, RRAGB, RNF115,
EPCIP, CASQ2, OXTR, ANAPC15, TMEM80, DELE1, LRCH1, HOXA6, SKP1, GSTCD, KCNJ16, HMGB1, XAF1, ITGA1, GPX1, RAB27A, ASB13, LINC00339, TG, IFT88, MAK16, MRPS14, DMD, PYCARD, LSM12,
APIP, LPAR6, SLC16A6, PDLIM3, PTEN, KRR1, AGPAT5, CD33, RHOBTB3, HCRT, BMPR1B, EFR3A, TTPA, GEMIN6, BCKDHB, SLC25A12, ITGA8, ZNF93, ENDOD1, IFIT1, STEAP4, BRIX1, TCEAL1, ENTPD1, TP63,
PDE5A, TMEM209, PLAAT2, ACOX2, OGFRL1, LOC100130331, MRPL3, FHIT, ZNF280B, TRPM3, CSTA, FAM90A1, SNRPE, PLEK2, MAPK10, TRPM2, LGALS1, FAM76A, DCAF16, NOX4, NT5C3A, MED18, KCNMB1, TP53, TRPC3,
PSG5, PUS7L, PMFBP1, IKBKE, QTGAL, MRPL9, LRRC37A4P, MRPL48, RCBTB2, COQ6, LY86, PIN4, AIF1, MYF5, CX3CR1, UGT2B28, SPIDR, ST6GALNAC2, SLC2A10, WSCD2, FLNC, BCS1L, APEX1, CA5A, DPF3,
NALF1, SCNN1G, CAB39L, CDH6, ZFP30, GADD45GIP1, CFAP74, OXLD1, CREBZF, RFC3, LMO2, EMC6, SMUG1, CDKN2AIP, GNL3L, FGF14, PGM5, HMBS, RSRC1, JMJD4, TFAM, SPRYD7, SULF1, TEX13B, UQCC1,
CNOT7, GABRG2, DHRS7B, MSH4, ORC3, TRIM14, RARB, CST2, FXN, NUP155, ACTC1, CD101, COX16, NCOA2, PARP8, SLC4A7, BOLA1, FAM13B, TRMT112, TFEB, ZCWPW1, CYBA, HOXA7, GPR65, DES,
SFXN1

Decreased expression (199):
RBM6, HSP90B1, OS9, MANF, SMPD3, CLASRP, C2CD2L, MARK3, SND1, ERCC5, KDM2A, ARHGEF2, XBP1, CTDSP2, RBM5, MAST3, RAD9A, GOLGA3, IGF2R, COL2A1, SDF2L1, AACS, GOLGB1, ENPP2, EFCAB14,
TMEM151B, ULK1, IRF4, FAM50A, DLL3, UBN1, NADK, KDM7A, FIP1L1, DDIT4, PI4K2A, HYOU1, KAT6A, NRBF2, SEC31A, SPCS3, SNED1, VPS39, PLAGL2, TMEM39A, GCC1, ATP6AP1, AGPAT4, HLA-G, B4GALT4,
C11orf24, CLCN3, KLHL25, GREB1, ZNF212, DTX3, PSAT1, PHKB, FUS, LDLR, LAMB1, CRELD2, MTMR4, NRDC, ULBP2, MEF2D, CAMTA2, TAB2, HNRNPDL, BAG3, TSEN34, NASP, PGR, HSD17B4, TIE1,
TOB2, KIAA0513, SLC33A1, SEC61A1, AOC2, BCORL1, GOLM1, SLC26A6, SUCO, HSP90AB1, SEC24D, TMSB15A, SMPD1, NXF1, EFNA1, ICMT, NDEL1, HERPUD1, MAGEA11, UPF3B, OLFML3, ZNF672, HECA, RPS6KA2, ZRSR2,
PRAF2, SLC19A2, TFG, ERP29, TNXB, ELL, PDIA3, PDIA6, CDIPT, GFPT2, BICRA, LUC7L, EMD, PIM2, ZDHHC7, YIPF3, RMND5A, PLXNA3, SLC25A44, GORASP2, CDK11A, IGFBP2, EFNB3, BAHD1, WDTC1,
GABBR1, SPTLC2, VKORC1, PELI1, OSBP, SLCO5A1, EGR3, THAP9-AS1, TSC22D3, SREBF2, RRBP1, LAMP1, LILRB5, UAP1, GDI1, PAPSS2, PER2, PFKFB4, CCS, ALAS1, PIM1, P4HA2, FOXO4, WIPI1, ZBTB39,
CEMIP2, CYFIP2, ATOSB, MSX1, SLC6A2, IMPA2, PHACTR4, ACBD3, SF3A1, PDIA5, NUDC, PNP, ZSWIM8, FKBP2, GCGR, NCK2, TRIM27, RAPGEF2, CTC1, KLK13, SH3BP5, CLCC1, ZFP36L2, EEIG1, SOX4,
KIAA0232, KCTD5, MAP1S, DUSP8, SEC24A, LY9, HLX, UFSP2, ELMO2, HLA-C, LRCH4, KCNJ4, UGDH, VCPKMT, ZNF165, KLK12, RBM10, ESYT1, TPR, RBBP6, CYP27B1, ARIH1, PDIA4, ING1
